PDZD8
Homo sapiens, Harmonizome dataset CM4AI KOLF21J CRISPRi Gene Perturbation Atlas

PDZ domain containing 8.  (NCBI Entrez Gene Database, 118987)

Set type: gene perturbation
Association: gene-gene perturbation associations by differential expression of gene A following perturbation of gene B
Measurement: gene expression by RNA-seq

Increased expression (219):
LGALS7B, SLC5A1, COLEC10, IZUMO3, SCN2B, KNG1, SLC46A3, SPINK4, TMEM176A, EPS8L3, FOXQ1, GJA3, CLDN2, PCDHB11, PCDHA2, IZUMO4, CYP26C1, FAM3D, ZNF98, FABP9, CFHR1, TRIM15, MUC6, MYOM3, STRA8,
PTGFR, UBE2U, PTGER2, PTGER1, KCNE1, CD69, DLX4, GYPB, ASB17, PCDHB8, GRXCR2, DDN, AZGP1, SIRPB2, OR10A4, CXorf65, DSG3, FAM90A26, TMEM89, TEKTL1, FAM237B, SQOR, PLG, AVPR1B, PROP1,
CLDN16, ABCC12, WDR64, CYLC1, CCDC198, CBLIF, EPCIP, TEX51, TBC1D3I, H2BK1, RHEX, H3-7, SMIM35, UBE2L5, GSTT4, ASB4, MYPN, BARHL1, KLRF1, TBX3, SCRT2, ULBP1, CATSPER3, OLAH, AXDND1,
AMBP, CCR1, CCR8, ZNF446, TSPAN8, IMPG1, CSAG1, UGT2A1, DYNAP, LTF, TARM1, RBM46, MAGEB1, NUDT18, OR56A4, DNAJC22, OCM, NUPR1, CSF3R, TBC1D21, MUC17, ISL2, MAEL, NUTM2D, POTEF,
MLC1, CLCA4, APOL6, APOL1, NTSR2, PIP4K2C, PLA2G4E, TSNAXIP1, POF1B, MYF6, SPATA31A1, RPA4, GP1BB, APOF, PMP2, ADAM7, SULT2A1, PHOSPHO1, DES, NPHS2, ERMN, TRPM5, BMP3, GPR17, ZBED6,
NXF2B, OR51I2, KRTAP10-2, NEUROD4, GBX2, VPREB3, PHOX2A, RBP4, ETV3L, DDX53, LMX1A, SLC17A3, FNDC9, MOBP, CSF1R, RTN4RL1, GRAPL, MSLN, TMPRSS12, KLK7, LYZL1, SPNS3, ASTL, DMRT1, GREM2,
DAPL1, ANGPTL3, ENTPD4, NRIP3, NLRP10, OR56A1, ACAA1, MGAT4C, PLB1, UBE3C, RPN1, EGLN3, C1orf74, CTR9, CLPTM1L, ATP5F1B, DPY19L4, CLC, INSYN1, CUBN, CEP83, PCDHGC3, ZNF547, YTHDF1, PTPRM,
DDX18, CRMP1, CDC42, DRC9, TMEM92, TRIM54, ORC2, GOLGA7, DYNC1LI1, TSGA10, FAF1, DMTF1, TRIM41, GBGT1, BOLA3, PRKAG1, DIP2B, BBX, SGMS2, ABLIM3, LCT, ATXN1L, IFIT2, FLI1, NPPC,
NPIPA7, LCN2, SMCHD1, PI4KB, GLYATL1, PFKP, SHISAL2B, ERCC5, ALKBH1, SPATA24, NPIPB4, HLA-DPB1, ANKLE1, THOC3, MCOLN1, FAM131A, UNC45A, GCNT4, NAA15

Decreased expression (125):
- UNC45B (unc-45 myosin chaperone B)
- ACADL (acyl-CoA dehydrogenase long chain)
- TMEM88 (transmembrane protein 88)
- MAP1LC3C (microtubule associated protein 1 light chain 3 gamma)
- NFE2 (nuclear factor, erythroid 2)
- TGM1 (transglutaminase 1)
- NR1I3 (nuclear receptor subfamily 1 group I member 3)
- GC (GC vitamin D binding protein)
- GLIPR1L2 (GLIPR1 like 2)
- PSMD2 (proteasome 26S subunit ubiquitin receptor, non-ATPase 2)
- OR52A1 (olfactory receptor family 52 subfamily A member 1)
- BTBD19 (BTB domain containing 19)
- HMSD (histocompatibility minor serpin domain containing)
- HES4 (hes family bHLH transcription factor 4)
- ACOT12 (acyl-CoA thioesterase 12)
- HCRTR1 (hypocretin receptor 1)
- SLC46A2 (solute carrier family 46 member 2)
- LDHC (lactate dehydrogenase C)
- PFDN4 (prefoldin subunit 4)
- PNLDC1 (PARN like ribonuclease domain containing exonuclease 1)
- SPAG6 (sperm associated antigen 6)
- STX11 (syntaxin 11)
- AGXT2 (alanine--glyoxylate aminotransferase 2)
- SAFB2 (scaffold attachment factor B2)
- KLK14 (kallikrein related peptidase 14)
- AMH (anti-Mullerian hormone)
- C17orf114 (chromosome 17 open reading frame 114)
- TM4SF19 (transmembrane 4 L six family member 19)
- DEFB131B (defensin beta 131B)
- SLC11A1 (solute carrier family 11 member 1)
- SLC6A17 (solute carrier family 6 member 17)
- TBC1D10C (TBC1 domain family member 10C)
- FCRLB (Fc receptor like B)
- KLHL10 (kelch like family member 10)
- IP6K2 (inositol hexakisphosphate kinase 2)
- MAP3K19 (mitogen-activated protein kinase kinase kinase 19)
- NT5C1B (5'-nucleotidase, cytosolic IB)
- SLC5A8 (solute carrier family 5 member 8)
- MANSC4 (MANSC domain containing 4)
- CCNQ (cyclin Q)
- EPPK1 (epiplakin 1)
- REC114 (REC114 meiotic recombination protein)
- ENC1 (ectodermal-neural cortex 1)
- ZNF888 (zinc finger protein 888)
- COA8 (cytochrome c oxidase assembly factor 8)
- NFYC (nuclear transcription factor Y subunit gamma)
- HCN2 (hyperpolarization activated cyclic nucleotide gated potassium and sodium channel 2)
- CYB5B (cytochrome b5 type B)
- KRCC1 (lysine rich coiled-coil 1)
- LHFPL5 (LHFPL tetraspan subfamily member 5)
- SLC39A9 (solute carrier family 39 member 9)
- RAB5A (RAB5A, member RAS oncogene family)
- SGSH (N-sulfoglucosamine sulfohydrolase)
- LUC7L2 (LUC7 like 2, pre-mRNA splicing factor)
- RP1L1 (RP1 like 1)
- NIPSNAP3A (nipsnap homolog 3A)
- B2M (beta-2-microglobulin)
- FGD3 (FYVE, RhoGEF and PH domain containing 3)
- ADRA1A (adrenoceptor alpha 1A)
- TMC8 (transmembrane channel like 8)
- CCDC163 (CCDC163 homolog)
- SOX30 (SRY-box transcription factor 30)
- FCGBP (Fc gamma binding protein)
- CNN2 (calponin 2)
- CHL1 (cell adhesion molecule L1 like)
- MPP2 (MAGUK p55 scaffold protein 2)
- SOWAHD (sosondowah ankyrin repeat domain family member D)
- GSR (glutathione-disulfide reductase)
- APOBEC3D (apolipoprotein B mRNA editing enzyme catalytic subunit 3D)
- PLXNB1 (plexin B1)
- CKMT1B (creatine kinase, mitochondrial 1B)
- SUSD4 (sushi domain containing 4)
- VGLL4 (vestigial like family member 4)
- SUMO4 (small ubiquitin like modifier 4)
- SLC22A17 (solute carrier family 22 member 17)
- EMC10 (ER membrane protein complex subunit 10)
- MTDH (metadherin)
- POLE4 (DNA polymerase epsilon 4, accessory subunit)
- PARD3B (par-3 family cell polarity regulator beta)
- STK26 (serine/threonine kinase 26)
- TBC1D8B (TBC1 domain family member 8B)
- TCEAL1 (transcription elongation factor A like 1)
- NPRL2 (NPR2 like, GATOR1 complex subunit)
- SASS6 (SAS-6 centriolar assembly protein)
- HORMAD2 (HORMA domain containing 2)
- HCLS1 (hematopoietic cell-specific Lyn substrate 1)
- ACSBG2 (acyl-CoA synthetase bubblegum family member 2)
- KCND3 (potassium voltage-gated channel subfamily D member 3)
- SCN7A (sodium voltage-gated channel alpha subunit 7)
- SLC9A1 (solute carrier family 9 member A1)
- SPTBN5 (spectrin beta, non-erythrocytic 5)
- SFXN3 (sideroflexin 3)
- AGA-DT (AGA divergent transcript)
- FAM222B (family with sequence similarity 222 member B)
- SGTA (small glutamine rich tetratricopeptide repeat co-chaperone alpha)
- NTNG2 (netrin G2)
- SULT1A2 (sulfotransferase family 1A member 2)
- HELLS (helicase, lymphoid specific)
- SLC4A9 (solute carrier family 4 member 9)
- RUBCNL (rubicon like autophagy enhancer)
- TMED6 (transmembrane p24 trafficking protein 6)
- FARP2 (FERM, ARH/RhoGEF and pleckstrin domain protein 2)
- EBF1 (EBF transcription factor 1)
- ECHDC3 (enoyl-CoA hydratase domain containing 3)
- KLHL9 (kelch like family member 9)
- ZIC2 (Zic family zinc finger 2)
- HARS1 (histidyl-tRNA synthetase 1)
- CNTN5 (contactin 5)
- MAP2K3 (mitogen-activated protein kinase kinase 3)
- SYT12 (synaptotagmin 12)
- ZBTB6 (zinc finger and BTB domain containing 6)
- INAVA (innate immunity activator)
- LYRM9 (LYR motif containing 9)
- CP (ceruloplasmin)
- CEP78 (centrosomal protein 78)
- CNOT6 (CCR4-NOT transcription complex subunit 6)
- EME2 (essential meiotic structure-specific endonuclease subunit 2)
- BUB1B-PAK6 (BUB1B-PAK6 readthrough)
- PDZD8 (PDZ domain containing 8)
- XRCC1 (X-ray repair cross complementing 1)
- RTKN2 (rhotekin 2)
- MDH2 (malate dehydrogenase 2)
- MLF1 (myeloid leukemia factor 1)
- COMMD3 (COMM domain containing 3)
- GTF3C3 (general transcription factor IIIC subunit 3)
